Organism: Homo sapiens
Source: Harmonizome dataset LINCS L1000 CMAP Chemical Perturbation Consensus Signatures
Set type: small molecule perturbation
Association: gene-small molecule associations by differential expression of gene following small molecule perturbation
Measurement: gene expression by L1000 assay

Decreased expression (1):
- GAPDH (glyceraldehyde-3-phosphate dehydrogenase)

Set: BRD-K40138205
